# AE-26-JY57_1uM

Organism: Homo sapiens
Source: Harmonizome dataset NIBR DRUG-seq U2OS MoA Box Gene Expression Profiles
Set type: drug perturbation
Association: gene-drug perturbation associations by differential expression of gene following drug perturbation
Measurement: gene expression by RNA-seq

Dose=1uM, 1-Methanesulfonyl-N-(5-phenyl-2-pyrazinyl)spiro[indoline-3,4'-piperidine]-1'-carboxamide, Neuropeptide Y5 (NPY Y5) Antagonists targeting NPY5R (Novartis, 12108781)

Increased expression (5):
RPL38 RPL37 C19orf33 RPS21 MRPL52

Link: https://pubchem.ncbi.nlm.nih.gov/compound/12108781
